Organism: Homo sapiens
Source: Harmonizome dataset Carcinogenome Chemical Perturbation Carcinogenicity Signatures
Set type: small molecule perturbation
Association: gene-small molecule perturbation associations by differential expression of gene following small molecule perturbation
Measurement: gene expression by L1000 assay

Increased expression (859):
CDPF1, POLD4, FHL2, MVP, SLC2A6, LRP10, GRN, DUSP14, RGS2, SNAP25, PTPN1, STK10, IL1B, PROS1, PRAF2, HERC6, PDGFA, DDB2, CALCOCO1, SQOR, IRF7, KLHL21, MUC1, SUGCT, MLLT11,
STAP2, ECH1, ST6GALNAC2, TMEM40, TICAM1, RAB21, ISG15, FOS, IRF9, UBE2L6, TNIP1, TNFAIP1, RELB, PLK3, DNAJB2, YIPF1, YPEL5, RIOK3, OPTN, CYB5R1, NOL3, DECR1, DUSP11, WIF1, PHLDA3,
PMP22, HECTD3, FOXO4, TRIM22, OSBP2, MINDY1, STX4, PPP2R5B, SIRT3, PODNL1, STN1, BPHL, ITM2B, STAT1, STBD1, ORMDL2, SLC67A1, STAMBP, ATOSB, C8B, DAPP1, ZNF536, DDA1, ZYX, SESN1,
ZMAT3, NSDHL, PSMB8, FNDC4, SPATA20, HSF2BP, ATF3, DNAH2, RALA, CHIC2, INKA2, BSDC1, CRELD1, CHMP5, RAP1GAP2, EPN2, TMEM53, INO80B, CCDC30, WNT7A, STX12, CEMIP2, EPHA2, FLRT1, TUBB6,
TRIM21, NOPCHAP1, SHFL, MARCHF2, KIF3C, SDF2, FGF4, COQ10B, SIRT2, ZNF611, FBXO2, VPS8, COG4, EMC7, TSG101, SKIC2, DNAH3, IRGQ, TEC, FSTL3, TRNAU1AP, SLC9A1, MICALL1, BLCAP, IDS,
NFATC2IP, NDRG4, CAPN1, RAB4B, CFLAR, DHX58, DGKA, NEK11, DKK3, BET1L, SERPINB8, ABL2, DMTN, OSBPL2, TMEM59, SERPINE1, TMPRSS5, GABARAPL1, SLC2A1, ENTPD3, NOS1AP, RNF125, RIPK1, SEC14L2, EPS8L2,
AEN, ECM1, RAB8B, RNF167, PRKCQ, NOP10, P4HA2, CDH22, STMN2, H2AC6, INF2, GRWD1, SIN3B, MMP24OS, TSPAN1, MINDY3, NMNAT2, FLCN, RABGGTA, MKNK1, OAS2, PGPEP1, RIC8A, LAMC2, SLC12A6,
ZNF160, GPATCH2L, SRD5A2, NOTCH1, RRAS, PKDREJ, ABCG1, ETHE1, TRIM13, RABAC1, MYL5, ALS2CL, OR3A3, TAGLN3, SLC35E1, POPDC3, TMBIM1, CATSPER2, HAUS2, FIS1, ITPKC, QPCT, ARHGEF5, FAT1, TAOK1,
CTF1, NAGK, TTPAL, SERPINB7, NXPE4, PDLIM1, PPCS, MYH9, LOC127933115, EMC3, MICAL3, KRT34, MX1, DUSP4, TMEM184C, PLEKHG3, REEP2, TP53I3, PXDC1, UBE2V1, SLC34A2, APOL2, STXBP1, SUPT7L, CASZ1,
MAP1LC3B, ZC3H12A, ANXA4, KCND1, POMGNT1, CRYGB, LCAT, CCNDBP1, TERF2IP, LIMK2, TGM1, EHD3, AHNAK2, RUNDC3A, MAFF, TMEM265, FURIN, BNC1, SLC50A1, SRP14, LHB, TOLLIP, ATP6V1E1, LAMB3, ZBED2,
TSHZ2, WDTC1, SUPT5H, IRF6, ZNF224, CLN8, ULK1, IQSEC3, CHKB, LRRC8E, NECAP1, TBC1D17, ADRA2B, IFI27, AVPI1, PSME1, MSRA, MRNIP, GDI1, LYRM9, SIM1, CHMP1B, CLCA2, VPS11, PSG7,
RHBDF1, ZNF79, SLC12A4, ARSD, TRIAP1, PDZD7, CHPF2, IL23A, IFI6, SEMA3B, NPC1, CRK, OPLAH, SHC1, ULK2, TNFRSF10B, LOC128125822, GRM6, P2RX4, ATP8B1, SFRP5, GUK1, WWC1, TMBIM4, LDOC1,
EIF4A2, TSGA10, NOSIP, CLCN5, MYO16, UBE2W, NPFFR1, BCL2L1, EFNA1, IDUA, TM7SF2, CUX1, SQSTM1, WBP2, COL21A1, ABHD4, DHRS7, KIF5A, SYN1, CYP2A13, IL36G, ARHGEF17, CNPY4, PNPLA3, LMTK1,
CASP7, ZNF195, POM121, VWA1, ACOT9, PSG2, PPP1R15A, ISG20, DUSP8, VPS9D1, ALOXE3, INPP1, ACYP2, RAB6B, CROT, NR1I3, SLC2A9, KIAA0319L, TMEM127, LGALS9C, CNTN2, PTPRU, IVL, FGF9, SCRN1,
LYPD3, SHC3, SEC24C, TNS4, IP6K2, ZNF394, RAB30, RLBP1, OR12D3, FGL1, TGFA, PLXNB3, KLK1, FAIM2, LIN37, DFFA, HMOX1, LGI2, NRIP1, OGDHL, RHOC, CYTH4, TMEM41B, ADAP2, PCDHGB5,
DNASE1L1, TIMP2, EHD1, GRINA, GPR87, RIGI, RUSC2, IL1A, DNAJC12, ATPAF2, BAX, HAO1, PAFAH2, SYNC, NCF2, CLSTN3, ITFG1, FOSL2, GJB5, POMT2, CLDN1, MAN2B1, DRAM1, STAT2, PINK1,
KDM6B, WDR25, MYL6, TUBB2B, BECN1, SDC4, VAMP8, H2BC12, GPRIN2, NDEL1, GPR12, IL32, TSNAXIP1, CAP1, ARHGAP1, C1RL, SLC35F6, BMP1, SERINC5, UNC45A, PERP, HS1BP3, PSG11, SYNPO2, LRCH3,
CYP2J2, ASIC4, DYNLT3, MTSS1, UEVLD, SLC66A3, EFNB1, KLHL18, GTF2B, SFXN3, RBP4, DRD1, PCDHA9, CUL7, SLC17A6, VEZT, EML2, CCS, RAB5B, ARID5A, PARP12, ARPC2, PDCD1LG2, DRC3, SREK1IP1,
ENTREP2, PI4K2A, OAS1, CYP19A1, MBD1, KATNIP, LSP1, TCTN1, TRADD, TSHB, NOCT, TIGAR, RNF25, GPR162, CCL16, ABHD18, CEND1, HBEGF, AOX1, OTUB2, TRPV5, CD5, ARHGEF3, SP100, TAAR5,
SPEG, GPR45, YIPF6, TARS2, CSDC2, ROM1, TMEM242, LY6G6C, GALT, MMP24, ADAM21, DECR2, ULBP1, CDIP1, ZC4H2, APBB3, YIPF3, DNAJB9, FBXW10B, CA5A, ATP6V1D, XRCC2, RETREG1, KIAA1614, BBC3,
ARMCX4, DZANK1, CXCL2, ALX3, MYBPC3, PGAP6, F11R, PTP4A3, N4BP3, ABCC3, PORCN, OCRL, SCN10A, ALPK1, SPG11, DBT, BEGAIN, SNAP23, WSB1, TRIM5, RAB17, CAMK2N1, ABCC5, BDKRB2, RNF11,
HSD17B14, IFI44L, CES2, UNC13A, MOSPD1, GSTA3, CAMTA2, RNFT1, G6PC2, BTRC, NAA80, LRRC36, ELSPBP1, PCSK6, CD52, ANXA9, RAP1GAP, SH3PXD2A, GTF2H3, ABLIM3, FAAP24, AMOTL2, GPSM3, FAABTP, GM2A,
KRT6A, MYOZ3, TRAK2, CYB5R5, ITGAV, CHRNA9, PDE1B, POM121L2, CEACAM1, PDK2, KRT1, FDXR, COL17A1, LOC124906741, COPS7A, PLA2G4C, HSPB3, SCHIP1, ELAVL3, MICAL1, ACTR10, HSPB8, AP1G1, MOAP1, PGAP4,
TFEB, SCN1B, CRYBB1, VPS39, NSG1, OR2C1, SLC1A7, GNB3, LOC124906280, PHKG2, NRXN3, DDX27, ARHGEF28, SLC10A1, IQSEC2, CFB, GPR39, OSTM1, PRR13, TACR2, IGFBP3, NIPAL2, SAMD14, CHD9NB, DES,
PRSS22, PROZ, UNC119, MTRF1, CHGB, ANXA8L1, TTPA, SLC28A1, RMDN3, KIR2DS2, REL, ITGB4, LIN7B, ATP6V1G2, MAPRE3, GPR37L1, NPAS2, LSR, SH2D3A, CADM3, R3HCC1L, SPRR1B, COPZ2, HUNK, NGFR,
ACTN4, MYF5, C8G, UFM1, VCY1B, CDHR1, ATP5F1E, BRINP1, L1CAM, KLHL24, IL1RAPL2, APBB1, HOXD1, ZSWIM8, ABCA1, FAM131B, FAM131A, TIMM10B, GPT, OAS3, AP3S2, USP47, IFI35, PIK3C2A, NPTN,
BEST1, CADM1, INPP5D, NDST2, MAPK8IP2, OR10H3, LOC102725023, POGLUT1, DCTN6, STARD5, CPNE2, SEZ6L2, GNG3, TUT1, CSNK1E, SEMA3C, LRIG2, DNAI4, RALYL, SLC9A5, MAPK3, ARSA, NPY4R2, TRIM23, RRAGC,
ADAMTS9, CTSF, SCRN3, SCN3B, MASP2, ZNF23, CD37, AGRP, NAPSA, RIMBP2, GPR153, NIT1, PROP1, ZCWPW1, CD55, GLRB, PTPN6, MARK4, KCNB1, FAM90A1, SAMD9, WIPI1, GABARAPL2, ZNF665, ADPGK,
STX8, ZMAT5, ACKR5, AICDA, DNAH9, MPPE1, PITPNM1, GABRD, RNF123, SHROOM2, DCAF8, PRX, DMPK, CRCT1, SLC30A1, NCKAP1L, AMN, CCL27, RUBCN, EBLN2, PLCH2, MANBA, ADAMTSL4, KIR3DL3, ABTB2,
PSG4, CREB5, S100A14, MAU2, RRAGB, HPS5, RBM41, MAPK7, ATG4A, ASCC1, HPX, THBS3, SH2D3C, COPB1, MOK, AMACR, KRT6B, KPLCE, RASSF2, KRT32, KCNA1, RALGDS, TAAR2, DYRK1B, AVPR1B,
IFT46, EDAR, DDX60, MST1R, CLXN, FFAR3, TNFSF10, OSMR, FBXO40, TNFRSF13B, FKBP1B, PGLYRP4, PMS2, TRMT2B, CTBS, PCDHGA9, INA, BCL3, CRYBG2, MFGE8, SSH3, FGF12, OR10H1, ALDH2, BORCS8,
RHBDF2, PARP3, EFR3B, PSENEN, IAPP, CSH2, BTBD7, CCDC87, CPT2, MTMR3, FABP3, PYCARD, KDM6A, HOXB13, ALDH5A1, ODAD2, TMCC2, SCO2, XPNPEP1, RMC1, BSN, ONECUT1, ATG13, MISP, RAI14,
KCNK12, ZNF44, SAP30BP, SFTPA2, APOBEC3C, CEACAM6, CYB5R2, CRLF2, BTG2, PSG9, LHPP, KIAA0319, ZFYVE9, IFIT2, RGS20, TEX14, DRP2, HMGCL, UPB1, RAP1B, ZNF337, MYD88, IZUMO4, CYSLTR2, HPR,
RHOG, TRAFD1, TMEM140, LDAH, PTPRN, LUZP1, CYP11B2, LRRK1, LITAF, OXR1, MED9, PRH1-TAS2R14, TNFSF9, NEU2, PNPLA4, TAS2R1, LGALS8, TNFRSF10D, ADIRF, MTMR10, NECAP2, NALF1, HLA-E, CYP27A1, AFF2,
AOPEP, SLC6A7, PGF, TNF, REEP1, R3HDM4, USP15, SRPK3, KRT83

Decreased expression (471):
CDC20, UBE2C, CCNB2, CDC45, KIF14, PSRC1, KIF20A, KIF4A, CCNA2, PLK1, LBR, TOP2A, ASPM, BIRC5, CDK1, HJURP, CDK4, CDCA8, STMN1, MAD2L1, NEK2, KIF11, TTK, NCAPD2, DLGAP5,
AURKA, NUSAP1, CENPA, NCAPH, THAP11, FOXM1, CEP55, CDCA3, CCNB1, HMMR, TPX2, PTTG1, SUV39H1, KIF15, POLE2, MKI67, DEPDC1, TMEM109, CDKN3, OIP5, TROAP, MCM3, YKT6, PRC1, PIMREG,
CENPE, EZH2, FBXO5, NDC80, RACGAP1, PBK, NCAPG2, DDIT4, SPC25, HMGB2, CD320, ASF1B, GINS2, LMNB1, SPAG5, NEIL3, MCM10, TACC3, KIF23, DBF4, CCNF, FANCI, TAF5, CDC25B, BORA,
UBE2S, ZWINT, PSMG1, MIS18A, SMC4, TK1, POLA2, KIF18A, PARP1, SPDL1, KIF18B, CENPU, NSD2, RPIA, MRPL12, CKS1B, ERCC6L, DCK, CENPM, EXO1, CENPF, CBR3, CDCA4, CDT1, MRPL19,
AKR7A2, CDC25C, NUP85, PHGDH, FEN1, PSIP1, HAT1, CENPN, TMPO, PAXIP1, UBR7, MRPS2, TRIP13, TRMT5, KIFC1, DEK, DTL, PARPBP, LSM5, TDP1, CDC6, PCNA, SHCBP1, MAP3K4, CHAF1B,
HNRNPA2B1, ARHGAP11A, ANP32E, SSRP1, RPA3, PARP2, FIRRM, SKA1, VRK1, MELK, DNMT1, CKS2, CHEK1, AURKB, SNRPA, POLA1, MCM5, MCM7, GTSE1, NCAPD3, RMI1, EXOSC9, RFC4, ARHGAP19, RFC2,
ECT2, MCMBP, LSM6, PLK4, DTYMK, HMGN2, EXOSC8, MDC1, HMGB1, SAP30, AUNIP, CKAP2, MCM6, MYBL2, H2AZ1, AHCTF1, ITGB3BP, UCHL5, BUB1, ATAD2, NCAPG, H2AX, NDC1, DONSON, NSMCE4A,
POLR1A, PDSS1, COASY, NUDT1, RRM2, CKAP5, BLM, HDAC2, HMGN1, TM9SF3, ANP32B, MTHFD2, WDHD1, ELAVL1, POLD1, VDAC1, LSM2, MCRS1, GINS3, TIPIN, HNRNPM, NUP133, ARID4B, RFC3, GTF2A2,
ZNF83, TCERG1, CDC7, CHAF1A, GINS1, G3BP1, SAE1, ADISSP, TUBG1, DHFR, TP53, KDM1A, NUP205, CYREN, DAZAP1, NLRP4, BRCA1, MRGBP, KIF20B, CENPC, SMC3, RFC5, RBM14-RBM4, PGRMC1, FAF1,
NASP, USP1, STIL, TRIM28, MSH6, NEMP1, CDK2, DSCC1, RAD51AP1, POLE, NUP93, POMK, PSAT1, DNAAF2, CDC23, UCK2, PTBP1, GEMIN4, EVI2B, RBL1, TMEM106C, RNPS1, GPSM2, KIF22, TOP2B,
OXCT1, HMG20B, KCTD3, PAFAH1B3, MCM4, DNA2, CSE1L, RNFT2, XPO1, PTGES3, DNAJC9, SUPT16H, SAV1, FKBP5, SEPHS1, PLEKHJ1, GMPS, FRAT2, TEDC2, NUCKS1, SNRNP40, RAB33B, ACYP1, WDR18, NRF1,
SLC37A4, LRIG1, HNRNPD, AP1AR, TSEN2, CENPI, UNG, ARL6IP1, METTL4, LMNB2, ELP4, FANCG, DUT, PAGR1, UXT, FRG1, THOC1, TIMELESS, NPM3, MPHOSPH9, YEATS4, RRM1, ENOPH1, KIF2C, MSL2,
NELFB, TMEM38B, PDCD2, EMC8, PCLAF, NID2, GTF2E2, PYCR1, ISOC1, ZNF184, CBX3, NUDT21, SNRPF, BARD1, LSM3, SMCHD1, DDX46, MANEA, NFYB, BUB3, MTA2, VBP1, DNM1, PPIH, TCOF1,
RPP30, HLTF, RFWD3, HMGB3, REXO5, DHX29, RUVBL2, KPNA2, CASP8AP2, PHF2, NUP37, CENPS-CORT, SNRPB, SRSF3, DDX39A, POLK, SHMT2, EMC9, KIAA0586, LSM4, U2SURP, SOCS5, LANCL2, DDX54, CBX5,
RIOX1, APPL1, LSM7, COQ2, C2CD5, TMA16, PNKP, FAM111A, ODF2, MAGEA2B, KDM3B, SMNDC1, ANAPC1, CTNNAL1, PALS2, CTDSP2, NUP88, CUTC, HLA-DRB3, ORC6, C1QBP, DHX35, YES1, SAC3D1, HMGN4,
HNRNPU, URB2, CETN3, TMEM243, MTHFD1, GGCT, ZWILCH, CPAP, DNAJC5, RAD54L, FZD2, MED28, SNRPE, ANP32A, DACT1, SBNO1, MCM9, SLC25A10, TAF15, GLRX5, CACYBP, RAD21, FANCE, TMX1, DPM2,
HNRNPR, PTMA, TATDN2, SLC3A2, CCT6A, IARS1, SLC25A40, CAB39, CPVL, RPP25, DNM1L, TFAM, ABHD10, LYSET, HSPD1, GCSH, MXRA8, NT5DC2, PFAS, MXD3, MSH2, ILF2, BZW2, MSH5, AKR7A3,
CDKN2C, STAG2, USP39, BUB1B, MAK16, CDK5RAP2, ERH, AKT1, CSTF2, CISD1, CLN6, CLEC11A, KIF1B, NFIL3, AIFM1, ASF1A, SMC5, THAP12, HACD3, PPM1G, HBE1, PBX1, TRAP1, BICRAL, NUP155,
NAE1, TAF1A, ZNF146, RESF1, CBX1, MAGEA12, FXN, TBP, ELP5, HNRNPDL, DPAGT1, ENG, HSPA14, LAMP5, SRMS, DARS2, BCLAF1, ARL4A, DKC1, TOMM34, PRPF8

Gene list: CRCGN015_MCF10A.WT.HP_24H:O12
amsacrine 10.79 um perturbation at 24 h in MCF10A.WT.HP (Carcinogenome)
